Organism: Homo sapiens
Source: Harmonizome dataset Carcinogenome Chemical Perturbation Carcinogenicity Signatures
Set type: small molecule perturbation
Association: gene-small molecule perturbation associations by differential expression of gene following small molecule perturbation
Measurement: gene expression by L1000 assay

Increased expression (34):
- UBQLN2 (ubiquilin 2)
- MAP7 (microtubule associated protein 7)
- RRS1 (regulator of ribosome synthesis 1)
- TXNRD1 (thioredoxin reductase 1)
- GPATCH8 (G-patch domain containing 8)
- NR1H2 (nuclear receptor subfamily 1 group H member 2)
- CRTAP (cartilage associated protein)
- ATP11B (ATPase phospholipid transporting 11B (putative))
- MLLT11 (MLLT11 transcription factor 7 cofactor)
- CARMIL1 (capping protein regulator and myosin 1 linker 1)
- CBR3 (carbonyl reductase 3)
- HLA-DMA (major histocompatibility complex, class II, DM alpha)
- HERC6 (HECT and RLD domain containing E3 ubiquitin protein ligase family member 6)
- MCM3 (minichromosome maintenance complex component 3)
- CYCS (cytochrome c, somatic)
- BACE2 (beta-secretase 2)
- ABHD4 (abhydrolase domain containing 4, N-acyl phospholipase B)
- RPP38 (ribonuclease P/MRP subunit p38)
- GDPD5 (glycerophosphodiester phosphodiesterase domain containing 5)
- PLCB3 (phospholipase C beta 3)
- CTSL (cathepsin L)
- SLC75A1 (solute carrier family 75 member 1)
- PTK2 (protein tyrosine kinase 2)
- PMM2 (phosphomannomutase 2)
- MEST (mesoderm specific transcript)
- RFNG (RFNG O-fucosylpeptide 3-beta-N-acetylglucosaminyltransferase)
- KLHDC2 (kelch domain containing 2)
- RAP1GAP (RAP1 GTPase activating protein)
- NIT1 (nitrilase 1)
- PCK2 (phosphoenolpyruvate carboxykinase 2, mitochondrial)
- UGDH (UDP-glucose 6-dehydrogenase)
- ADGRG1 (adhesion G protein-coupled receptor G1)
- ERBIN (erbb2 interacting protein)
- MVP (major vault protein)

Decreased expression (25):
- PLEKHJ1 (pleckstrin homology domain containing J1)
- TLCD3A (TLC domain containing 3A)
- CDC20 (cell division cycle 20)
- CCNB2 (cyclin B2)
- PRPF4 (pre-mRNA splicing tri-snRNP complex factor PRPF4)
- PCCB (propionyl-CoA carboxylase subunit beta)
- ADI1 (acireductone dioxygenase 1)
- TARBP1 (tRNA guanosine 2 -O-methyltransferase TARBP1)
- LDHD (lactate dehydrogenase D)
- IARS2 (isoleucyl-tRNA synthetase 2, mitochondrial)
- CHMP4B (charged multivesicular body protein 4B)
- CASP3 (caspase 3)
- CD320 (CD320 molecule)
- TXNDC9 (thioredoxin domain containing 9)
- SNX11 (sorting nexin 11)
- ID2 (inhibitor of DNA binding 2)
- RNF167 (ring finger protein 167)
- LOC124907782 (dual specificity protein phosphatase 22)
- PSRC1 (proline and serine rich coiled-coil 1)
- GNAS (GNAS complex locus)
- NGRN (neugrin, neurite outgrowth associated)
- CASP7 (caspase 7)
- CDK1 (cyclin dependent kinase 1)
- SS18L2 (SS18 like 2)
- LSM5 (LSM5 homolog, U6 small nuclear RNA and mRNA degradation associated)

Gene list: CRCGN009_HEPG2_24H:C02
tetrakis(hydroxymethyl)phos-phonium chloride 20.1 um perturbation at 24 h in HEPG2 (Carcinogenome)
